Gene set: CPC005 VCAP 24H-pentobarbital-10.0
Species: Homo sapiens
Database: Enrichr library LINCS L1000 Chem Pert
Set type: genes differentially expressed after treatment with a drug or compound
Resource: https://clue.io/

Up-regulated or higher (22):
- AASS (aminoadipate-semialdehyde synthase)
- ADGRG1 (adhesion G protein-coupled receptor G1)
- ALMS1 (ALMS1 centrosome and basal body associated protein)
- ARHGAP28 (Rho GTPase activating protein 28)
- ARHGEF10 (Rho guanine nucleotide exchange factor 10)
- BAZ2A (bromodomain adjacent to zinc finger domain 2A)
- CAPRIN1 (cell cycle associated protein 1)
- CDV3 (CDV3 homolog)
- DCAF8 (DDB1 and CUL4 associated factor 8)
- EIF4E (eukaryotic translation initiation factor 4E)
- FAM234B (family with sequence similarity 234 member B)
- FKBP1A (FKBP prolyl isomerase 1A)
- FOXF1 (forkhead box F1)
- IL16 (interleukin 16)
- ITGA8 (integrin subunit alpha 8)
- KHDRBS3 (KH RNA binding domain containing, signal transduction associated 3)
- MDN1 (midasin AAA ATPase 1)
- NPBWR2 (neuropeptides B and W receptor 2)
- PMP22 (peripheral myelin protein 22)
- PRKCI (protein kinase C iota)
- PRY (PTPN13 like Y-linked)
- TM6SF1 (transmembrane 6 superfamily member 1)

Down-regulated or lower (9):
- EXTL1 (exostosin like glycosyltransferase 1)
- FAM120A (family with sequence similarity 120 member A)
- FRZB (frizzled related protein)
- ID2 (inhibitor of DNA binding 2)
- PSME2 (proteasome activator subunit 2)
- RBM12B-AS1 (RBM12B antisense RNA 1)
- RGCC (regulator of cell cycle)
- TIMELESS (timeless circadian regulator)
- TPD52L2 (TPD52 like 2)
